MCF7 VELIPARIB 100NM 24H
Homo sapiens, Enrichr library Sciplex Drug Perturbation Signatures 2025

Set type: genes differentially expressed after treatment with a drug or compound
Resource: https://jaspar.elixir.no/

Up-regulated or higher (496):
AARS1 ABCA5 ABHD11 ACBD3 ACTN4 ADAR ADGRL1 ADISSP ADNP ADRM1 AEBP2 AFF4 AGO2 AGR2 AHCYL1 AHDC1 AKT1 ALG8 ANAPC5 ANKIB1 ANKRD11 AP1G1 AP2S1 APP ARF1
ARFGEF2 ARHGAP12 ARID2 ARIH1 ARL15 ARPC1B ARTN ASAP2 ASXL2 ATF7IP ATG2B ATP1B1 ATP2B1 ATP2C1 ATP5F1D ATP6V1D ATRX ATXN7 AUTS2 AVL9 BAZ1B BCAS1 BCKDHB BIRC6 BMP5
BMS1 BPTF BRD4 BRI3BP BSG BUD31 C1QBP CACUL1 CADM1 CALM1 CALM2 CALR CAMK1D CAMSAP2 CAPN1 CAPNS1 CASK CASP6 CCDC186 CCND1 CCNI CCNK CCSER1 CCSER2 CDC123
CDC42SE2 CDK8 CDV3 CELF1 CENPB CENPF CERCAM CERT1 CHCHD3 CHEK2 CHFR CHRNA5 CHSY1 CLIP1 CMTM6 CNKSR3 CNOT10 COL5A1 COX6C COX8A CPEB4 CRACD CREBBP CRK CSDE1
CSNK1A1 CSNK2A2 CTSD CXXC5 CYBA DAG1 DDX24 DIDO1 DNAJC1 DNM2 DOCK1 DOCK5 DSCAM DTNB DUT ECI1 ECPAS EEF1B2 EIF2AK2 EIF4B EIF4G1 EIF4G3 ELF2 EMSY ENDOV
EPHA4 EPN2 EPRS1 EPS15L1 ERBB4 ERGIC1 ERP29 ESR1 EVI5 EXT1 FAM120AOS FAM168B FAM174C FAM234A FAM91A1 FANCA FANCI FAU FBXL17 FBXO11 FBXO34 FDPS FLNA FMN1 FNBP1
FREM2 FUT8 FXYD3 FYCO1 GAPDH GAPVD1 GFUS GID8 GNAS GOLM2 GPATCH2L GRID1 GTF2IRD1 H1-10 H3-3B HADHB HCFC1 HDLBP HELZ HERC4 HMCN1 HMMR HNRNPA3 HS6ST3 HSP90AA1
IARS2 IFI27 IFT88 IGF1R IGF2R IGSF3 IPO7 IRS1 ISG20L2 ITGB4 ITPK1 ITSN2 JAK1 KDELR1 KHDC4 KIF14 KIF2A KITLG KLHDC10 KMT2E KMT5B KPNA1 KPNA6 KPNB1 KRIT1
KRT18 KRT19 KRT8 LAMP1 LARP1 LARP4 LDLR LEO1 LGALS3BP LIMS1 LOC112694756 LPGAT1 LRBA LRCH3 LRRC41 LRRC58 LRRFIP1 LTBP1 LY6E MAN1A1 MAN2A1 MAP3K2 MAPK14 MAPK3 MAPKAP1
MARF1 MARK3 MBOAT7 MCM3AP MCM7 MCM9 MCTP1 MED13 METAP2 MKI67 MLLT10 MORF4L2 MRPL13 MRPL30 MRPS18B MRPS25 MSI2 MTCL1 MTMR4 MTNAP1 MTPAP MUC5B MXD4 MYL12B MYO10
MYO9A NAA50 NALF1 NCAPD2 NCAPG2 NCKAP1 NCOR1 NDUFAF6 NHERF1 NIPSNAP1 NKAIN1 NKTR NLK NLN NOL10 NOL9 NOS1AP NPM1 NRAS NRCAM NRIP1 NRP1 NSMCE2 NT5C2 NUCKS1
NUP205 NUP62 NUSAP1 OPA3 OPHN1 OSBPL2 P4HB PA2G4 PABPC1 PBX3 PCM1 PCNX2 PDCD6IP PDXK PERP PFN1 PHACTR2 PHB2 PHGDH PHTF2 PIGX PIK3CA PKM PKNOX1 PLIN4
POLA1 POLH POLR2L POLR3C POLR3H POTEF POU2F1 PPIG PPM1G PPM1H PPP1CA PPP1CB PPP3CA PRC1 PRDM2 PREPL PRLR PRR11 PRR12 PRR14L PRRC1 PSMA4 PSMB6 PSMD1 PTBP3
PTGES2 PTK7 PTMA PTMS PTPRA PTPRK QKI QRICH1 QSER1 R3HDM1 RANBP9 RAPGEF1 RBFOX2 RBM10 RBM47 RBMS1 RBMX RC3H1 RMND1 RNF10 RNF111 RNF216 RPL13A RPL18 RPL18A
RPL21 RPL28 RPL29 RPL35 RPL35A RPL7A RPLP0 RPRD1A RPS14 RPS15 RPS19 RPS21 RPS23 RPS24 RPS3 RPS6KA3 RPS6KB1 RPS8 RRP1B RSL1D1 RTF2 S100A11 SACK1B SAP30BP SATB2
SCAI SCAMP2 SCARB1 SEC14L1 SEC62 SELENBP1 SERBP1 SETD2 SETD5 SHROOM3 SIL1 SIPA1L1 SKA2 SLC24A3 SLC25A36 SLC25A43 SLC29A2 SLC38A1 SLC39A11 SLC39A9 SLC44A2 SLC52A2 SLC6A4 SLC7A2 SLC8A1
SLC9A2 SLC9A7 SLMAP SMARCA4 SMC5 SMIM44 SNF8 SNX5 SPAG9 SPICE1 SPTAN1 SPTSSB SSBP3 SSH1 SSR4 ST8SIA6 STAG2 STARD7 STAU1 STK11 STYXL1 SULF2 SUPT20H SUSD6 SYT1
SYTL2 TACC1 TAF15 TANC2 TAOK1 TASOR2 TECPR2 TGOLN2 TIAM2 TK1 TLK1 TM9SF3 TMBIM6 TMCC1 TMED5 TMEM170A TMSB10 TOM1L1 TOPBP1 TPD52 TPI1 TRAPPC9 TRERF1 TRIM33 TRIM37
TSC22D2 TTC1 TUBA1B TUBB4B TUBD1 TUT7 U2SURP UBE2D3 UBE2R2 UBE4B UBL4A UBN2 UBP1 UBR5 UBXN4 UGDH UPF3B USP39 USP47 USP48 USP8 UTP18 UTRN VHL VOPP1
VPS13B VPS36 VPS53 VPS72 WDFY3 WDR26 WDR75 WWC3 XIAP XKR6 XPO6 XRN2 YBX3 YIPF4 YY1 YY1AP1 ZBTB11 ZFP36L1 ZFYVE21 ZNF148 ZNF217

Down-regulated or lower (498):
DDAH1 FRYL RTF1 BMPR2 VANGL1 UBA6 RNF149 TAC4 CTNND2 ADGRV1 MBTD1 HIF1A SSBP2 ZNRF1 AGPAT2 BRD2 HSPA9 CAMK2G SCD DSTN GPATCH8 RPS2 MTR RACK1 MORF4L1
SLC25A25 SLC25A21 NFIB CRIP2 PIEZO1 CD59 UACA RPL30 INSR APPBP2 PUM1 RPL3 MYB CD46 HSPA5 UBE2E1 DIAPH1 MRPL37 NUDCD3 SIK2 HNRNPC DTNA HM13 MB21D2 CELSR1
FOXP1 RPL14 JARID2 ITPRID2 TPM4 CLSTN2 ZFHX3 VMP1 THSD4 SEC61B NANS ABHD2 MROH1 SNX4 SYAP1 P4HA1 THOC7 ESYT1 NONO TRPS1 SLC17A5 TFDP2 WDFY2 ELOF1 PIGT
EIF1 ZNF594 IFI6 LGALS12 RALGAPA2 LGALS3 R3HDM2 PPP2R5E ZMIZ1 TPD52L2 SEMA3E HSPD1 DSTYK SCAPER HPCAL1 RAD51B SMG6 CD164 CMIP GLRX3 WASHC5 IFNAR1 MTDH STMN1 COQ8A
RANBP10 NCOA3 PUM2 LUC7L3 SH3RF1 PXDN TXNRD1 MYOF MAST4 PLEKHA5 IDH2 DENND4C CCDC125 DOCK4 ZDHHC7 LDAH CLIC4 TET3 SLC30A5 XRCC6 DLC1 OGA CMSS1 ZNF124 SHISA5
PTPRF EIF4G2 RNASE7 UVRAG GALNTL6 TM9SF4 ATP6AP1 SERINC5 NAP1L4 IMMP2L DHDDS CSE1L DENND5A COX7C SHROOM2 BRCA1 PFDN4 PLEKHA7 SHANK2 LDLRAD4 JMJD1C RAB31 RAD9A DSPP RXRA
VKORC1L1 STX6 RFX7 PAWR CNOT4 EIF4A3 BCR HECTD1 DAAM1 CPT1A TOP6BL MIS18BP1 RREB1 URB1 BAZ2B EP400 RAB11FIP1 GAN RHPN2 ITGAV UBA1 DGCR8 WWC1 NSD2 KAT6B
ESRP1 TPM1 ELAPOR1 EEIG1 ZHX2 MAP4K3 UBE2E2 CYB561 PHYKPL NMD3 SLC39A6 HEATR6 ACSL3 TCF12 PARD6B UBE2Q2 RPL4 HNRNPU PPP6R2 BCL2L2-PABPN1 KYNU IRF2BPL TBC1D9 LRRFIP2 LMNA
AGAP1 ACAP2 PFKL POM121 ZIC1 SLC43A2 GFOD1 CDK17 TENM3 NFX1 ETV6 CLDN7 FOXK2 RMND5A MECOM ARHGAP11B PICALM AKAP9 CHD7 RAB10 UBAP2 GOLPH3L SAPCD2 PUS7 ABHD12
PRICKLE2 USP6NL ABCA12 NOTCH2 HECW2 ZNRF3 MCCC1 GSPT1 FOXO3 EVL CRIM1 MAML3 DDX6 TTC21B RPS4X MLXIP MYL12A CMYA5 PRKRIP1 NF1 USF3 GNA14 BASP1 MACROD2 MUC16
BCAS2 TCERG1 EXOC5 SMURF1 SENP6 MTIF2 ADCY9 SEMA3C SERPINA3 CDKAL1 SPRED2 RPL10A RNF24 TENT2 TUG1 NEK7 PCED1B MINK1 FAM174B TULP4 PKIB PRKDC TFF1 AKAP10 GRHL2
STX5 SH3D19 XBP1 PDS5A MUSK SMARCA5 MEIS2 RMND5B AK1 ST6GALNAC2 SPOP BCAP31 LITAF SNX29 ECHDC2 PLEC APBB2 KAZN ATE1 NPDC1 KLF3 RMDN1 PAICS FKBP8 SIDT1
EMP2 ZNF106 PLEKHA6 RPL37 KDM4C ARID1B WDR70 LARGE1 GFRA1 AP3B1 TNRC6A GALK2 EIF3H GALNT6 CYP1B1 LONRF2 NECAB1 BCL7C NDUFS1 C2CD3 AP3D1 RPS6 CENPP TLK2 ATG7
HIVEP3 PTPN3 PFKFB3 JUN PSD3 ABR PPP4R1 FNDC3A INPP4B COPG2 AHCYL2 ELL2 TBL1X FRMD5 RPL23A MYO6 ATXN1 ERC2 CELSR2 CTNNBL1 PARD3 SMIM14 DCAF17 BTBD7 PCBP3
SLTM ATF6 HERC1 NFE2L2 TRIP11 PTPRG RABEP1 GPD2 SUMF2 IGFBP5 MIER1 TPD52L1 ZC3H14 WWP1 ARL3 AZIN1 VWA8 SPINT1 SDK1 UBA3 CAMKMT RPL15 SLC19A1 CYRIB KLHL20
DHCR24 G3BP2 ARHGEF26 UNK MREG MCU PSPC1 PSMA1 STC2 PPM1E RIOK3 RBSN MASTL TMEM120B N4BP3 IMP4 TMEM101 ATP8B1 KDM5B CDK19 USP3 GPSM2 NCKAP5 CHD3 RABL6
GTF2I SASH1 TEAD1 ERICH1 ADAM10 IFT122 CLTC PACSIN2 TRAM1 BAG3 EPB41L5 VDAC2 MAP3K20 NR6A1 SMURF2 RET TOP2B ZNF282 SIMC1 RABGAP1L CALU PKD1 ANK3 AURKA ZMYM2
MGMT RGS6 PRRC2B PATJ NR1D2 ANKRD44 BCAS4 SPPL3 METTL2A UBE2L3 PPM1D PLEKHF2 BTBD1 AFF1 POGZ H2BC5 LRP1B PPP2R5C PPP6R3 GNAQ CAAP1 SGCG EHBP1 WDR62 FOXO1
OSBPL10 HLCS PLCB1 TFF3 MAP3K1 CANX MARCHF1 ITPR2 MALRD1 DSG2 MIDEAS ITFG1 CRYBG1 RNF38 VTI1A ENOSF1 SH3BP5 SCUBE2 USP15 CLDN3 PCLO TM7SF2 HIPK1 RANBP17 WASL
WSB1 SLC25A2 GPHN FZR1 XRCC5 ATRNL1 BCAS3 HLTF GSE1 LMTK2 MAP4 FOXN3 BLTP2 BRIP1 FAM20B AREG NRG3 ELP2 TYSND1 NAALADL2 UBR4 HS3ST3A1 ZKSCAN1
